# BRD-A52530684_DOXORUBICIN_HA1E_6.0_h_10.0_um

Organism: Homo sapiens
Source: Harmonizome dataset LINCS L1000 CMAP Signatures of Differentially Expressed Genes for Small Molecules
Set type: small molecule perturbation
Association: gene-small molecule associations by differential expression of gene following small molecule perturbation
Measurement: gene expression by L1000 assay

Increased expression (105):
- 1060P11.3
- A2M (alpha-2-macroglobulin)
- ABHD17A (abhydrolase domain containing 17A, depalmitoylase)
- ACKR3 (atypical chemokine receptor 3)
- ADA2 (adenosine deaminase 2)
- ADAM9 (ADAM metallopeptidase domain 9)
- AIDA (axin interactor, dorsalization associated)
- ALDH5A1 (aldehyde dehydrogenase 5 family member A1)
- ALOX5AP (arachidonate 5-lipoxygenase activating protein)
- AQP1 (aquaporin 1 (Colton blood group))
- BCHE (butyrylcholinesterase)
- BLNK (B cell linker)
- BSG (basigin (Ok blood group))
- CA2 (carbonic anhydrase 2)
- CACNA2D2 (calcium voltage-gated channel auxiliary subunit alpha2delta 2)
- CAMK2N1 (calcium/calmodulin dependent protein kinase II inhibitor 1)
- CAV1 (caveolin 1)
- CAV2 (caveolin 2)
- CCND2 (cyclin D2)
- CDH1 (cadherin 1)
- CEACAM6 (CEA cell adhesion molecule 6)
- CEACAM7 (CEA cell adhesion molecule 7)
- CETN2 (centrin 2)
- CFB (complement factor B)
- CFD (complement factor D)
- CKB (creatine kinase B)
- COL1A2 (collagen type I alpha 2 chain)
- COL3A1 (collagen type III alpha 1 chain)
- COL4A5 (collagen type IV alpha 5 chain)
- CPE (carboxypeptidase E)
- CPM (carboxypeptidase M)
- CRP (C-reactive protein)
- CTSV (cathepsin V)
- CXADR (CXADR cell adhesion molecule)
- CYBB (cytochrome b-245 beta chain)
- EGFL6 (EGF like domain multiple 6)
- EIF5A (eukaryotic translation initiation factor 5A)
- FBLN1 (fibulin 1)
- FBN2 (fibrillin 2)
- FGFR3 (fibroblast growth factor receptor 3)
- FHL1 (four and a half LIM domains 1)
- FXYD3 (FXYD domain containing ion transport regulator 3)
- GDE1 (glycerophosphodiester phosphodiesterase 1)
- GLUL (glutamate-ammonia ligase)
- GM2A (ganglioside GM2 activator)
- GPC4 (glypican 4)
- GPM6A (glycoprotein M6A)
- GRN (granulin precursor)
- GSN (gelsolin)
- HBB (hemoglobin subunit beta)
- HGF (hepatocyte growth factor)
- HMGN5 (high mobility group nucleosome binding domain 5)
- HSD11B1 (hydroxysteroid 11-beta dehydrogenase 1)
- IDS (iduronate 2-sulfatase)
- IFI6 (interferon alpha inducible protein 6)
- IFITM1 (interferon induced transmembrane protein 1)
- IFITM3 (interferon induced transmembrane protein 3)
- IGFBP2 (insulin like growth factor binding protein 2)
- ISG15 (ISG15 ubiquitin like modifier)
- ISYNA1 (inositol-3-phosphate synthase 1)
- ITGA4 (integrin subunit alpha 4)
- KCNH2 (potassium voltage-gated channel subfamily H member 2)
- KCNJ2 (potassium inwardly rectifying channel subfamily J member 2)
- LAMP3 (lysosome associated membrane protein 3)
- LANCL1 (LanC like glutathione S-transferase 1)
- LTA4H (leukotriene A4 hydrolase)
- LTBP1 (latent transforming growth factor beta binding protein 1)
- MAN2A1 (mannosidase alpha class 2A member 1)
- MAOA (monoamine oxidase A)
- MMP9 (matrix metallopeptidase 9)
- MYO6 (myosin VI)
- NELL2 (neural EGFL like 2)
- NMU (neuromedin U)
- OS9 (OS9 endoplasmic reticulum lectin)
- PAIP1 (poly(A) binding protein interacting protein 1)
- PCYOX1 (prenylcysteine oxidase 1)
- PFKM (phosphofructokinase, muscle)
- PLS3 (plastin 3)
- PPT1 (palmitoyl-protein thioesterase 1)
- PRG2 (proteoglycan 2, pro eosinophil major basic protein)
- PRKAR2B (protein kinase cAMP-dependent type II regulatory subunit beta)
- PRSS21 (serine protease 21)
- PSPH (phosphoserine phosphatase)
- PTGS1 (prostaglandin-endoperoxide synthase 1)
- RBP1 (retinol binding protein 1)
- RGCC (regulator of cell cycle)
- ROBO1 (roundabout guidance receptor 1)
- S100A8 (S100 calcium binding protein A8)
- SCARB2 (scavenger receptor class B member 2)
- SEL1L3 (SEL1L family member 3)
- SELENBP1 (selenium binding protein 1)
- SEPTIN10 (septin 10)
- SERPINE2 (serpin family E member 2)
- SFTPB (surfactant protein B)
- SKP1 (S-phase kinase associated protein 1)
- SPRED2 (sprouty related EVH1 domain containing 2)
- SRD5A1 (steroid 5 alpha-reductase 1)
- TMEM131 (transmembrane protein 131)
- TMEM45A (transmembrane protein 45A)
- TMSB15A (thymosin beta 15A)
- TNFRSF21 (TNF receptor superfamily member 21)
- TPGS2 (tubulin polyglutamylase complex subunit 2)
- TPSAB1 (tryptase alpha/beta 1)
- VNN1 (vanin 1)
- WFDC1 (WAP four-disulfide core domain 1)

Decreased expression (206):
ABCF3, ACBD3, ADM, ADO, AKAP12, AMD1, ARHGEF3, ARID4B, ARL4A, ARMCX6, ASNSD1, AURKA, BAG3, BAG5, BBOX1, BLCAP, CBR3, CCDC59, CCNA2, CDC25A, CDC6, CDCA4, CDK7, CDKN1B, CDKN2AIP,
CDR2, CEBPB, CEBPZ, CHERP, CHIC2, CKS2, CRK, CXCL12, CXCL14, CYP1B1, DBF4, DDIT4, DDX10, DDX39A, DKK1, DLC1, DNAJB1, DUSP10, DUSP5, DYRK1A, DYRK2, EED, EGFR, EGR2, ENC1,
EXOSC4, F2RL1, FABP5, FASTKD5, FBL, FHL2, FOSL1, FOSL2, FOXJ3, FOXO3, FZD7, GABPB1, GABRP, GADD45B, GDF15, GEM, GGNBP2, GLS, GOSR1, GRWD1, GSPT2, HERPUD1, HILPDA, HMOX1, HNRNPA1,
HOMER1, HOXA10, HOXA5, HOXC6, HSPA14, HSPA1A, HSPA8, ID2, IDI1, IER2, IER3, IGFBP4, IMP3, INSIG1, IRS2, ISG20L2, JMJD6, JUN, KAT6A, KBTBD2, KEAP1, KIN, KLF10, KLF2, KRT14,
KRT6B, KRT7, LOX, MAFF, MAPK6, MCM10, MID1, MSANTD2, MTF2, MTPAP, MYC, NET1, NFIL3, NFKBIA, NGDN, NOP16, NOP56, NOTCH2NLA, NR2F6, NR3C1, NRIP1, NUP62, NUP98, NXT1, OXTR,
PANK2, PARP2, PATZ1, PDGFA, PDLIM5, PFKP, PHLDA1, PLIN2, PLK1, PLK2, PPIF, PTX3, RBM15, RBM7, RCHY1, RIN2, RIOX1, RNF139, RPL36AL, RPP38, RRP1B, SACS, SAP30, SASH1, SAV1,
SCAF8, SERTAD2, SETD5, SFRP1, SGK1, SLC19A2, SLC20A1, SLC5A3, SMAD3, SMAD7, SNRPE, SOX4, SOX9, SPHK1, SPRY2, STC2, SUV39H1, SYNJ2, TAF9, TBC1D4, TBP, TCN1, TCTA, TEX10, TEX30,
TFF1, TGFBR2, TGIF1, TIMM9, TIPARP, TIPIN, TLE1, TM4SF1, TMEM11, TMEM243, TNPO1, TRAM2, TSC22D2, TXLNA, UCK2, UGCG, USP1, VEZF1, WDR6, WDR82, WEE1, WIPF2, WSB1, XBP1, YTHDF1,
YTHDF2, ZBTB1, ZBTB18, ZFP36L2, ZNF22, ZNF410
